Organism: Homo sapiens
Source: Enrichr library LINCS L1000 Chem Pert
Set type: genes differentially expressed after treatment with a drug or compound
Resource: https://clue.io/

Up-regulated or higher (37):
BTBD3 AGT C3 PTN SLC27A2 DEFB1 CYB5A LAPTM4B HPGD CD2 ABHD17A CCL5 EML3 CA12 GSDME GUSBP11 TRBC1 ABLIM1 FGFR4 CD14 KRT13 IL32 APOC1 IGKC TNFRSF21
CD24 GZMK F12 SLPI PRAME GPNMB S100A8 CCL20 GPX3 SERPINI1 STAP2 ADO

Down-regulated or lower (50):
- ADRB2 (adrenoceptor beta 2)
- ALCAM (activated leukocyte cell adhesion molecule)
- AREG (amphiregulin)
- ARHGAP29 (Rho GTPase activating protein 29)
- ARMCX1 (armadillo repeat containing X-linked 1)
- CA2 (carbonic anhydrase 2)
- CAV2 (caveolin 2)
- CCK (cholecystokinin)
- CCNG2 (cyclin G2)
- CDH11 (cadherin 11)
- CDH3 (cadherin 3)
- CLDN10 (claudin 10)
- COL10A1 (collagen type X alpha 1 chain)
- COL6A3 (collagen type VI alpha 3 chain)
- CPE (carboxypeptidase E)
- CRYBG1 (crystallin beta-gamma domain containing 1)
- DARS1 (aspartyl-tRNA synthetase 1)
- DMD (dystrophin)
- DOK5 (docking protein 5)
- DSE (dermatan sulfate epimerase)
- DUSP6 (dual specificity phosphatase 6)
- ENOPH1 (enolase-phosphatase 1)
- FKBP5 (FKBP prolyl isomerase 5)
- HSPH1 (heat shock protein family H (Hsp110) member 1)
- IGFBP5 (insulin like growth factor binding protein 5)
- IL1R1 (interleukin 1 receptor type 1)
- INPP4B (inositol polyphosphate-4-phosphatase type II B)
- LOXL2 (lysyl oxidase like 2)
- LY75 (lymphocyte antigen 75)
- LYPD1 (LY6/PLAUR domain containing 1)
- MAPK13 (mitogen-activated protein kinase 13)
- NPTX2 (neuronal pentraxin 2)
- NPY (neuropeptide Y)
- PAPSS2 (3'-phosphoadenosine 5'-phosphosulfate synthase 2)
- PCDH9 (protocadherin 9)
- PPP3CA (protein phosphatase 3 catalytic subunit alpha)
- RGS4 (regulator of G protein signaling 4)
- S100P (S100 calcium binding protein P)
- SCN3A (sodium voltage-gated channel alpha subunit 3)
- SERPINE1 (serpin family E member 1)
- SLC5A3 (solute carrier family 5 member 3)
- SLIT2 (slit guidance ligand 2)
- SPRY2 (sprouty RTK signaling antagonist 2)
- TAF1D (TATA-box binding protein associated factor, RNA polymerase I subunit D)
- TGFBI (transforming growth factor beta induced)
- TIMP1 (TIMP metallopeptidase inhibitor 1)
- TIPARP (TCDD inducible poly(ADP-ribose) polymerase)
- TMEM100 (transmembrane protein 100)
- USP22 (ubiquitin specific peptidase 22)
- ZC2HC1A (zinc finger C2HC-type containing 1A)

Gene list: LJP005 A549 24H-TWS-119-3.33
